Set: Irinotecan-5 mg/kg in Saline-Rat-Kidney-5d
Species: Rattus norvegicus
Database: Enrichr library DrugMatrix
Set type: genes differentially expressed in rat or human cells and tissues after a compound
Resource: https://ntp.niehs.nih.gov/drugmatrix/

Up-regulated or higher (306):
Rdh16, Dync1i2, Egr1, Zfp36l2, C1qc, Atp5f1d, Cd74, Glod5, Cyp2e1, Txnip, Gadd45a, Atf3, Rpl39, Tubb5, Gatm, Srsf11, G0s2, Ctbp1, Slc25a30, Tardbp, Pigr, Rps10, Rpl10, Ier2, Abhd14b,
Trir, Gk, Folr1, Grhpr, Tff3, Cldn7, Shb, Tmem222, Agxt2, Slc3a1, Arf4, Fcgrt, Ackr3, Atp5mc1, Tagln2, Marchf6, Prdx2, Sod1, Cpq, Atp1b3, Pnrc1, Rhoa, Zfyve21, Selenop, Gc,
Nfe2l2, Gpx3, G3bp2, Apoe, Brd2, Junb, HIST1H4B, Stmp1, Atp6ap2, Bzw1, Ssr2, Klf10, Pllp, Atp5mc2, Ppp1r15a, Hmga2, Osgin1, Adamts1, Irf7, Dohh, C1qa, Cox14, Vamp2, Epcam, Lrpap1,
Snw1, Hprt1, Cotl1, Btg2, Egln1, Jun, Atp5mc3, S100a4, Ccl2, Snx3, Tyrobp, Klf4, Adss2, Slc7a7, Cdo1, Tmem86a, Adora3, Retsat, LOC100910973, Tacr1, Spp2, Eps8l2, Mpc1, Gdi2, Echs1,
Ripk4, Klf9, Degs1, Psmd11, Csrp1, Popdc2, Atp6v1c1, Maf1, Clcnka, Dgkg, RT1-Da, Uso1, Fcgr3a, Anp32a, Plekhb2, Ccn2, Tmbim6, Lyz2, Ctsh, Tagln, Vmp1, Ednrb, Pgk1, P4hb, Arf5,
Igsf11, Capn1, Rrad, Pck1, Dio1, Ctsf, Neu1, Btf3, Rtl8a, Nap1l4, Aif1, Sik1, Ptgds, Ccl6, Akr1b1, Cpt1a, RGD1561181, Retreg1, Perp, Slc27a2, Hspa5, Use1, Ubqln1, C17h6orf62-ps1, Rnasek,
Cyp4a8, Ldhal1, Zfp36, Rarres2, Slc25a25, Cebpd, Ctsd, Lsr, Canx, Hpcal1, Rin2, Fos, Hadh, Ccl20, Shisa5, Gem, Grem1, Crem, Baat, Zfp36l1, Sdhb, Cxcl11, Plau, Ppp2r1b, Ndufb11,
Dst, Acta2, Rack1, Pecr, Bhlhe40, Clic4, Ren, Tln1, Slc6a13, Dram2, Ca2, Isyna1, Tsc22d1, Ndel1, Sumo3, Kiaa1191, Slc26a4, Nt5e, Guk1, Ranbp1, Tcp1, Bmp4, H1f0, Adi1, Dusp8,
Serp1, Itm2c, S100a16, Slc25a36, Hspa8, Cox5a, Ninj1, Cib1, Ndufs7, Per1, Cstb, Dusp5, Depp1, Wbp2, Dusp7, Slc66a2, Cxcl10, Plekha1, Tgm2, Tmt1a, Herpud1, Acsm2, Aspa, Cltrn, Prss8,
Ndrg1, Hnmt, Tmem50a, Dstn, Hao2, Prph, Peli1, Usp18, Polr1h, Cxcl1, Bckdk, Trim28, Ermp1, Ypel3, Mapk14, Rnf114, Fth1, Igfbp5, Gnb1, Gdf15, Cxcl16, Myadm, Ctss, Cdh1, Ppp1ca,
Rab11b, Chd4, Fmo1, Ppm1b, Psph, Slc4a11, Pdia4, Tnfsf12, Dhrs1, Hspe1, Col4a1, Slc25a3, Mrpl9, Lamp2, Tmem176a, Myh9, Cisd1, Cdkn1a, Cd63, Dcn, Septin4, Tpcn1, Decr1, Atp6v1a, F3,
Kctd6, Irf1, Nrep, Inpp5b, Egr2, Rbm8a, Adh1c, Rnf5, Uap1l1, Lgals3bp, Creld2, Klf6, Thada, Slc7a9, Eif5, Ube2b, Rab29, Hp, Lmcd1, Tgif1, Cdc50a, Rhog, Rgs2, Ifrd1, Tpm4,
Cryab, Cdc42, Sec22b, Stard7, Slc22a12, Pabir1

Down-regulated or lower (294):
Hmgb1, UGT1A6, Ctsl, Ybx1, Espn, Kgd4, Ndufa10l1, Ephx1, Rps8, Ostf1, Jade1, Aldh6a1, Slc6a18, Selenbp1, Ndufa5, Ccdc28a, Snx5, Acot13, Nme2, Macrod1, Park7, Csde1, Mgat4b, Mpst, Map4k3,
Sft2d2, Actl6a, Ndufb10, Smad5, Rbbp6, Tmlhe, Ceacam9, Chmp5, Acsl4, Anpep, Commd8, Glul, Cndp1, Slc19a1, Acadm, Slc4a4, Cops4, Cwc27, Ndufs2, Stat3, Acss2, Nlgn2, Hnrnpk, Larp4b, Ephx2,
Cx3cl1, Rpl12, Fmc1, Krt7, Bri3, Tns1, Ddc, Chd1l, Stip1, Ak3, Sert1, Rpl32, Ncbp1, Cryz, Tm9sf2, Ola1, Katnbl1, Pacc1, Ndufv2, Lage3, Sar1b, Gda, Sult1c2a, Usp2, Ugp2,
Msl2, Araf, Samm50, Wsb2, Fahd2a, Mif, Miga2, Haao, Plpbp, Rps17, PTHR1, Etnk1, Atp5mf, Ggh, Tspan3, Gstm1, Gsta3, Atp1b1, Wdr13, Sult1a1, Id3, Thnsl2, Rps3a, Sorbs1, Tln2, Gstt3,
Ankrd13c, Atp5f1a, Psma5, Rps11, Timm8a1, Kcna2, Faap24, Tceal9, Psmd2, Ran, Calml4, Mesd, Pebp1, Mxd4, Churc1, Eef1b2, Vdac2, Zeb1, Gsta2, Rabl6, Rrp7a, Src, Micos10, Pgam1, RGD1564906,
C5h1orf210, Ppfia4, Mrfap1, Arpin, Nedd8, Pitpnb, Eif2s1, Xpo7, Sptbn1, Sephs2, Pnpla2, Gspt1, Grn, Pyroxd2, Cxcl12, Tmem256, Slc22a2, Slc22a1, Man2c1, Nptxr, Wbp1l, Atp5pb, Irak1, Cnppd1, Id1,
Umod, Ap2m1, Fkbp5, Lamp1, Lypla1, Acaa2, Tmem14c, Rpl6, Aadat, Rpl29, Prelid1, Rps20, Ak4, Ndufb8, Dgat2, Timm10, Rnf7, Tgoln2, Pcolce, Tbca, Cyb5a, Pts, Rpl23, Odc1, Psmb3,
Dab2ip, Pccb, Alad, Hsbp1, Abcc4, Fxyd2, Ndufb5, Slc3a2, Mgp, Akr1a1, Hspbap1, Stt3b, Papss2, Smim7, Ftcd, Ezr, Cox7b, Dpys, Col6a1, Slc17a5, Rps6, Trak1, Bud31, Ints14, Rbis,
Pcca, Cdhr5, Nit1, Slco1a8, Kmt2b, Mgat3, Hmgn3, Ugdh, Calm3, Dao, Etfb, Pkig, Enpep, Chchd3, Col6a3, Gss, LOC103690178, Fbln5, Sdcbp, Tpt1, Oplah, Pklr, Msrb1, Mtus1, Rpl21,
Rtcb, Igfbp3, Bola3, Rida, Ndufb7, Mgst1, Scnm1, Calb1, Gstp1, Cmbl, Galnt11, Acat1, Zc3h15-ps3, Acyp1, Psmb7, Tmem134, LOC302085, Tubb4b, Amfr, Cops2, Cops6, Fbp1, Rbbp7, Arl2bp, Uqcrh,
Comt, Eif3h, Nomo1, Tmem183a, Pah, Gchfr, Acaa1b, Mrpl28, Slc25a4, Psmd13, Pgap6, Egf, Ibsp, Tmed9, Mtarc2, Hibadh, Bsg, Tmem150a, Mrpl27, Ppif, Lhpp, Fam216a, Lamtor4, Trim27, Psmc1,
Akr7a3, Pmpca, Me1, Acadvl, Slc22a18, Fhl1, Cela1, Sparc, Prdx1, Slc44a4, Phpt1, Hnrnpf, Crat, Bkgd, Wdfy1, Kifc1, Echdc1, Afg3l2
